Organism: Rattus norvegicus
Source: Enrichr library DrugMatrix
Set type: genes differentially expressed in rat or human cells and tissues after a compound
Resource: https://ntp.niehs.nih.gov/drugmatrix/

Up-regulated or higher (292):
Abhd8, Abi1, Abtb1, Acaa2, Acly, Acsl4, Acyp1, Adora3, Adss2, Alad, Alas2, Alox15, Alpk3, Amfr, Anapc5, Ankrd13c, Anp32e, Ap2m1, Arl2bp, Arl6ip5, Arrb2, Asic3, Asxl1, Atosb, Atp6ap2,
Baat, Bmi1, Bnip3l, Bpgm, Bri3, Brk1, Bzw2, C17h6orf62-ps1, C1qb, C1qc, C2, Ca2, Calm3, Cav1, Ccl5, Ccni, Cd36, Cd74, Cdc25b, Cdc50a, Cdca8, Cdh1, Cdkn2c, Cdr2, Cdv3l1,
Ceacam9, Cep85, Ckap5, Clec4a3, Clns1a, Clu, Cnot2, Cnp, Col4a5, Cox18, Cpeb4, Creg1, Ctsf, Cxcl9, Cyb5r4, Dapk1, Ddx42, Dennd5a, Dhrs1, Dnaja2, Dnajc8, Dohh, Dus1l, Dusp2, Dusp3,
Dusp7, Dync1i2, Ece1, Eef1e1, Eef1g, Ei24, Eif2s2, Eif4g2, Eif5, Eln, Elp2, Emb, Ergic1, Eva1b, Exoc3l4, Faap24, Fam111a, Fam117a, Fam174a, Fcgrt, Fech, Fgl2, Furin, G3bp2, Gabarap,
Gclm, Gdi2, Ggh, Ghdc, Gldc, Glod5, Glul, Gpcpd1, Grn, Gsr, Gsta2, Gstp1, Guk1, Gusb, H1f0, Hadhb, Hemgn, Hif1a, Hk1, Hmbs, Hnrnpa1, Hnrnpk, Hprt1, Hrg, Ibsp,
Ifit1, Immt, Inhbe, Ip6k1, Irf2bpl, Irf7, Isca1, Itm2c, Itpa, Ivns1abp, Jchain, Kcna2, Kcnj8, Khk, Pnp, Kmt2c, Kmt5a, Laptm5, Lgals3bp, LOC690109, Loxl1, Lrba, Ltap1, Lyl1, Lypla2,
Mag, Mapk14, Marcks, Med25, Memo1, Mgat3, Mgp, Mier1, Mki67, Mkrn1, Mmp14, Mmp2, Mpst, Mrfap1, Mrps5, Msl2, Mtrf1l, Nap1l4, Ndufb5, Nedd4, Nfe2, Nfib, Nlgn2, Nnt, Npepl1,
Nrep, Nudt4, Osbpl9, Pabir1, Pcbp1, Pcolce, Pecr, Perp, Pfdn2, Pfdn5, Phospho1, Pik3cd, Pklr, Pld2, Plin3, Pola2, Pon2, Ppfibp1, Ppp1cb, Prdx2, Prelid1, Prf1, Prg2, Prph, Prr13,
Psmb9, Psmd11, Psmd2, Psme1, Ptcd3, Rack1, Rbm3, Rfc1, Rfc2, RGD1561181, RGD1563521, Rgr, Rnf10, Rnps1, Rpia, Rpp14, Rps17, Rps20, Rps3a, Rps5, Rps8, Rrp7a, Rsad2, Rsl1d1, S100a9,
Samd9, Scn4a, Secisbp2l, Selenof, Septin9, Serpini2, Sertad2, Shisa5, Shmt2, Slc6a18, Slc7a7, Slco2b1, Smco4, Smpd1, Snx3, Spcs3, St3gal6, Stradb, Sumo3, Tacr1, Taldo1, Tatdn2, Tceal8, Tcf7, Tcp11l2,
Tent2, Tfrc, Tgfbr1, Tgoln2, Thpol1, Tln2, Tmcc2, Tmed7, Tmed9, Tmem176a, Tmem223, Tmod3, Tnf, Tprg1l, Tpt1, Trnt1, Tsen34, Ttyh3, Tuba1b, Txn1, Txnip, Uba2, Ube2f, Ube2z, Ubl3,
Ucp2, Uqcrc2, Uqcrh, Urod, Vamp2, Vamp4, Vdac3, Vegfa, Vps51, Vsir, Wbp2, Wipf1, Xpo1, Xpo7, Ybx3, Ypel3, Ypel4

Down-regulated or lower (308):
Cox7a2l Nisch LOC498277 Cfl1 Stk10 Fcmr Cotl1 Ptpn6 Septin1 Dyrk2 Hmox1 Glmp Ubl4a Tbca Trim28 RBMXRT Clk4 Atp6v1c1 Psma2 Pilrb2l2 Ywhah Trir Ly86 Use1 Cstb
Naaa Slu7 Rraga Cxcl10 Ndufb8 Zbtb7a Ccl6 Nipsnap1 Clic5 Rpl6 Ptprc Arhgdib Eif2s1 Ddx6 Bud23 Clcn1 Anapc11 Rhog Nsun2 Ptpn18 Sh2b1 Adgre5 Atp5f1d H2az2 Pycard
Ptpa Emc10 Pth2r Ssr3 Rnasel Rpl23 Vdac2 Tmem134 Selenop Ccdc47 Ankrd13a Erp29 Smim14 Cd48 Atp5pb Stat2 Rexo4 Tp53 Katnbl1 Tpsb2 Ptpn7 Cxxc5 Atp2b1 Cyp1b1 Sstr2
Rassf5 Lrg1 Npm1 Micos10 Dnase1l3 Tcof1 Tmem14c Sub1 Arl8b Syk Tram1 Tpm4 Slk Arpc1b Chd3 Serf2 Rps6 Gpr21 Dek Akap8l Psma6 Eif5b-ps1 Rasa3 Ctsh Ccng1
Acta2 Lcp1 Cd8a Fbl Pgk1 Trim5 Lyz2 Cyp1a1 Anapc2 Sult2a2 Cnot9 Son Cycs Csrp1 Triobp Ppp1ca Sh3bgrl3 S100b Ubqln1 Eif4e2 Ctss Ran S100a4 Lsm5 Atp5mc3
Bloc1s2 Unc45a Macroh2a1 Etnk1 Zfp598 Itgb2 Rpl10a Pcna Prdx1 Rpsa Fmnl1 Stx1b Npy Slc7a12 Rrp1 Psme2 Cnot10 Tubb5 Rpl12 Atrx Iah1 Fxyd2 Bsg LOC366772 Paf1
Psma1 Lsp1 Fcf1 Atp5mc1 LOC685548 Mrpl53 Idh3g Plac8 Eef1b2 Spon2 Selenow Myh9 Cdc42 RT1-DMa Zcchc7 Arl5c Slpi Chst10 Fth1 Ppm1f Aldh3a2 Sft2d1 Lig1 Stmn1 Hmgn3
Cert1 Tagln Hspe1 G0s2 Ubr4 Rpl39 Cd63 Med1 Il16 Arhgef18 Unc93b1 Mepce Cops4 Cenatac Rab24 Rps19 Aif1 Cd53 Srsf11 Srrm2 Cndp1 Baz1b Slc48a1 Gda Copb2
Rpl10 Mllt6 RT1-DMb Helz2 Pkib Rps11 Ctsz Cavin1 LOC685020 Arid1b Myo1g Zfp36l1 Pgap6 Ptp4a3 Psmb3 Rmnd5a Lck Arhgap4 Strn4 Vps29 Larp4b Tagln2 Bst1 Snrpel1 Clta
Ccnt2 Kansl2 Snx5 Rac1 Eif4a1 Ndufb10 Id3 Myo9b Capn15 Tyrobp Ccdc12 Akr1a1 Lyar Dennd4b Ets1 Gmfg Rpl29 Hspa8 Pcyt1a Ptgds Sdhb Psmc5 Map4k2 Srp68 Rai14
Serp1 Cxcl12 Fam120a Srsf5 Rbm4b Lsm14a Smim7 Gatad2b Sars1 Ewsr1 Isyna1 Rexo2 Arap1 Zeb1 Rps15 Plekha1 Sms Lage3 Rilpl2 Lamp1 Akap17a LOC641523 Dynll1 Cmtm7 Nop53
Hck Nptxr Apoe Pts Il2rg Cops9 Gar1 Eif3g Srrm1 Tardbp Pgls Chd4 Swi5 Commd4 Prpsap2 Hmgb2 Hspa5 Hmga2 Fbxw11 Cd37 Zfp36l2 Limd2 Vps36 Tns1 Gstt3
LOC100910973 Rnaset2 Rbm39 Decr1 Lsm8 Psma4 Sparc Popdc2

Set: Methotrexate-0.3 mg/kg in Corn Oil-Rat-Spleen-1d
